Set: MAP2K2 knockdown 96h HEPG2
Species: Homo sapiens
Database: Enrichr library L1000 Kinase and GPCR Perturbations
Set type: genes differentially expressed after knockdown, knockout, mutation or overexpression of the named gene
Resource: https://clue.io/

Up-regulated or higher (300):
ABCF2, ADAM18, ADAM20, ADCYAP1R1, ADGRF1, AGRP, AIRIM, AKAP4, ALX1, ALX3, APC2, ARID5A, ARK2N, ARSD, ASMT, BAZ2A, BCL2, BCL2L10, BSDC1, BTBD7, C5AR2, CACNA1C, CALCR, CBR3, CD40LG,
CDC14A, CDK13, CEACAM21, CHRNA10, CHRNA4, CHRNE, CNGB1, CNTN5, CRHR1, CRX, CSF1, CSNK1G1, CTAGE1, CYLC1, CYP2A7P1, CYP7B1, DCAF13, DCC, DDR1-DT, DEDD, DGCR6L, DGCR8, DGKG, DNAAF8, EFR3B,
ELK4, ELL, ELP6, EMX1, EPHA1, ERICH1, ESR2, ESS2, EXD3, EXTL1, EYA3, F2RL3, FAM204A, FAM224A, FAM66D, FKBP4, FKBPL, FLJ13224, FLJ42627, FOXH1, FOXP3, FRMD8, FSTL4, GABRG3, GBX1,
GEMIN7, GHSR, GNL1, GNL3LP1, GPR157, GPR39, GPR45, GRIN2C, GRTP1, GSG1, GTPBP1, GUCY1A2, GYPE, H2AC16, H2AC4, H2BC11, HAP1, HCG4B, HCG9, HES2, HGC6.3, HIC2, HLA-DOA, HOXD9, HS3ST3B1,
HTR7, HUS1, IBA57, IFNA10, IFNA6, IFNW1, IGHV5-78, IGSF9B, IKZF1, INE1, INTS11, ISG20L2, IST1, KCNA10, KCNC4, KCNJ14, KEL, KIF17, KIF25, KIF25-AS1, KLF17P1, KLHL1, KLHL20, KLHL35, KNL1,
KRT19P2, LCOR, LIMK1, LINC02249, LINS1, LLPH, LOC100129648, LOC100130331, LOC100130741, LOC100131510, LOC100134713, LOC100287483, LOC100294145, LOC100506935, LOC389906, LOC729164, LRRN2, MAGEB3, MAU2, MC3R, MDM2, MIER2, MILR1, MINDY2, MIP,
MKRN3, MRM1, MROH9, MTAP, MTNAP1, MTNR1A, MTRF1L, MYBBP1A, MYF5, MYL7, MYO7B, NACA2, NCKAP1, NCLN, NDUFAF5, NECTIN1, NEU2, NF1, NHERF4, NIN, NIPAL3, NOP14-AS1, NOS1, NPY2R, NR5A1,
NUDT7, OCLM, OPN1SW, OPRD1, OR10H1, OR2H2, OR3A3, OR7C1, OR7E24, OSBPL7, OTUD7B, PAX1, PCDH11X, PCDHA2, PCDHGA11, PCDHGB5, PDCD1LG2, PDX1, PFN1, PGF, PHF20L1, PHLDA3, PKD2L2, PKDREJ, PKNOX1,
PLAAT2, POFUT2, PPARA, PPARD, PRAMEF10, PRDM16, PRICKLE3, PRKACG, PSG11, PSG7, PURG, PVT1, QSER1, R3HCC1L, RAD21L1, RB1CC1, RBMS2, RCE1, RFX3, RGR, RHD, RNF113A, RNF17, RNF6, RNFT1,
RPL10, RPL23AP7, RPL35A, RPS12, RPS17, RREB1, SAA3P, SACK1E, SCAND2P, SCIN, SEMA6B, SHPK, SIGLEC8, SLC12A4, SLC34A1, SLC52A1, SMG6, SNAPC4, SOX1, SOX30, SP2, SPACA1, SPAM1, SPATA31C2, SPTA1,
SRRT, SSTR3, ST8SIA4, STAM2, STAT2, STX6, TAOK2, TBC1D29P, TBX5, TBX6, TCL6, TCOF1, TCP10L, TMCC2, TMEM212, TMEM63A, TNFSF18, TOP3B, TRADD, TRAV8-3, TRBC2, TRBV10-2, TRIM29, TRMT44, TUBB7P,
ULK4, UNC13A, URB1, VPS33A, WRNIP1, XIAP, ZBTB7A, ZBTB7C, ZC3H7B, ZNF154, ZNF221, ZNF234, ZNF280B, ZNF460, ZNF549, ZNF613, ZNF614, ZNF668, ZNF696, ZNF74, ZNF764, ZNF771, ZNF79, ZSCAN2, ZSWIM8

Down-regulated or lower (300):
ABHD8, ACADS, ACTB, ACTG1, ACTR1A, ACTR5, ADAM11, AMZ2, ANAPC13, ANKMY2, AP3B1, ARAP1, ARFIP2, ARHGEF10, ARHGEF10L, ARL6IP4, ARRB2, ASH1L, ASTE1, ATP2B3, ATP8B3, B3GALT1, BAIAP2, BAZ1B, BCKDK,
BCS1L, BNIP1, BTK, CACNG1, CALM2, CAMKK2, CAMTA1, CAND1, CASQ2, CBX2, CBX8, CCN2, CCNK, CCT5, CDKL2, CDKL5, CDKN2D, CELA3A, CENPA, CENPS, CFL1, CIB2, CLASP2, CLCN6, CLN6,
CNDP2, CNGA3, COQ7, COQ8B, CORT, CPS1-IT1, CPSF6, CRADD, CTDSPL, CTNNBL1, CTRC, CUL3, CYP3A43, DCAF11, DGUOK, DHX35, DHX58, DNAJB2, DNM1, DNPEP, DOK2, DTNB, DUS4L, EEF1A1, EFCAB11,
ENOPH1, ENTPD6, EP400, ETV7, FAM234B, FAM86C1P, FANCC, FBXO41, FBXO42, FH, FOXRED2, FRMPD1, FRS3, GABRB2, GAS8-AS1, GATA2, GFRA3, GIT2, GJA5, GLMN, GNAO1, GNAS, GNG3, GOLGA1, GP6,
GPRIN2, GRID2, GSDMD, GSTM1, GSTZ1, GTF2H1, GUCA1B, GUK1, HCRT, HDAC6, HNRNPD, HPF1, HS1BP3, HSP90AA1, HTR1A, HTR6, HTR7P1, ICE2, ICMT, IFT25, IL19, ING2, INPP5J, INTS14, ITGA9,
JPH2, JPH3, KAZALD1, KCNAB2, KDELR2, KLK15, KRT35, KSR1, LAMA1, LFNG, LGALS1, LGALS13, LILRA5, LMO1, LOC100128640, LOC100131532, LRP2BP, LRRC75B, LRTM1, LTB4R, LUZP1, MADD, MAGEL2, MAP2K5, MAP3K13,
MATR3, MDH2, METTL4, MLH3, MLST8, MNX1, MRTFA, MTA2, MTMR8, MVK, NBEAL2, NCKIPSD, NEK1, NENF, NFRKB, NFYB, NHEJ1, NMRK2, NRDE2, NT5M, NUCB2, NVL, OARD1, OGFOD2, ONECUT2,
OR10H2, PCBD1, PCF11, PDE6D, PDE6G, PDK3, PFKFB4, PGAP2, PGRMC1, PGRMC2, PIN1P1, PIWIL2, PLCG1, PLCH1, PLD2, PLPBP, PLPPR2, POFUT1, POLR2L, POLR3B, POP1, POU3F3, PPCDC, PPIA, PPIL6,
PPP2R5D, PRKAA2, PRKAR1B, PRKCG, PRKN, PRMT2, PSMD9, PSME1, PTPA, PUS7L, PYCR1, RAB11FIP3, RAB33B, RAB3D, RALGAPA1, RALY, RAN, RASSF1, RBBP9, RBM12, RENBP, RFC5, RGS11, RNF8, RPL19,
RPL3, RPL30, RPL7A, RPL9, RPLP0, RPS29, RPS4X, RPS6, RPUSD2, RRP8, RWDD2A, RXRB, RXYLT1, SARS2, SAXO6, SEC23IP, SEMA4F, SERGEF, SFRP5, SGF29, SHMT1, SIGLEC5, SLC25A23, SLC25A3, SLC25A4,
SMYD5, SNW1, SPECC1L, SPG21, SPPL2B, SPRING1, SPTB, SRPK2, SRSF3, ST7L, STMN4, STOML1, SUCLG1, SULT1E1, SYNGR3, SYNPO2L, SZRD1, TADA3, TBC1D19, TBC1D2B, THTPA, TIMELESS, TMSB10, TNKS, TPT1,
TRIM3, TRMO, TSKS, TTC31, TTLL3, TUB, TUBGCP4, UBE2D4, UBXN2B, UFSP2, UNC119, USP2, VPS39, VPS53, VSTM4, WASHC3, WDR55, XYLB, ZBP1, ZBTB40, ZC3H14, ZCWPW1, ZNF335, ZNF467, ZNF835
